# Cell-essential genes in KLE

Organism: Homo sapiens
Source: BioGRID ORCS
Library: Human CRISPR Library v.1.1 (CRISPRn, knockout, Cas9)
Format: Pool, negative selection
Genes scored: 17995
Analysis: BAGEL
Hit criterion: Score.1 (Bayes Factor) > 0.0
Study: Behan FM (2019), PMID 30971826

Genes with a Scaled Bayesian Factor (BF) greater than 0 were identified as fitness genes (hits) for this cell line in this CRISPR screen. The modified BAGEL analysis computed gene-level BFs by the sgRNAs by averaging them instead of summing them. A 5% FDR threshold was used.

Hits (975):
SNRPG, NDUFC2-KCTD14, LSM3, RBM17, RPS18, RPL34, PSMC6, PKMYT1, SARS1, POLD1, SNRPB2, PHB2, RPL3, MED30, SAP30BP, SF3B6, AURKB, ADAR, SF1, RPS3, SUPT16H, GTF2E2, MED11, CDK1, HNRNPK,
PRKRA, SF3A3, POLR2B, MED4, SNRPA1, PSMA1, RPS15, ERH, GSPT1, HINFP, PSMB3, POLR2A, RPA1, PRPF19, RPL18A, UBL5, SNRPF, SNRPE, SNRPD3, SMU1, SF3B3, RRM1, RPS29, RPS28, RPL21,
RPL15, RGPD6, RAN, PSMA6, PRPF38A, SNU13, KIF11, H2BC15, H2BC7, CDC27, BCL2L2-PABPN1, PSMD11, MED6, SRSF3, SRP54, PHF5A, PLK1, USP39, MFAP1, CDC7, RPL31, PUF60, RPL13, RPL5, EIF1AX,
RPL10A, RPS7, LSM7, SPC25, XAB2, RPL23, RPS19, RANGAP1, THOC2, XRCC6, CDC16, RPS23, ATP6V0C, COPB2, ISCU, PCNA, GTF2B, RPS15A, SF3B5, RPS20, RBX1, RPA3, CDK2, WDR1, COPB1,
WDR33, TRAPPC3, CKAP5, MED20, PSMB4, WEE1, RRM2, RUVBL2, KIN, TICRR, POLR2G, PSMD3, RPS14, RPL37A, YJU2, PSMA2, RPL12, PRELID3B, KPNB1, SPC24, RPS21, POLR2D, SRSF7, CWC22, RPL6,
ORC6, ECD, H2BC3, RBMX, CLTC, VPS28, RPL8, PSMD6, MED31, EFTUD2, CHEK1, SNRPD1, POLR2F, LCE1E, RPS4X, PSMA3, SBDS, SRSF2, EIF4A3, PSMB6, RPS12, EIF3B, LSM4, EIF3A, RPS11,
PSMD12, RPL11, VCP, BANF1, CRNKL1, RRN3, CCT6A, NCBP2, RPL36, LRR1, RBM39, BUD31, PSMA7, AQR, RPL17, PRELID1, CSE1L, UBA52, PHB1, INTS11, PSMC5, PHGR1, MED28, RPL32, POLR2C,
BCAS2, USPL1, TFIP11, SYMPK, RPS8, POMP, PAFAH1B1, ELL, PSMD1, SMG6, DHX8, SLU7, INTS2, PSMA5, RAD21, SEC61G, MED22, CHMP2A, CDC5L, CDC23, NEDD1, CCNE1, TOPBP1, NAPA, POLR3B,
PPP1CB, SNRPD2, CHAF1A, ZNG1C, DDX56, SSRP1, SF3B2, DHX15, CDC45, SF3B4, COPA, SRSF1, DONSON, SGO1, BIRC5, RAB1A, SF3A1, UBE2I, CPSF3, RPS5, PSMC3, DTL, CIAO3, PSMB1, UFD1,
TUT1, CDC6, H2AC14, YPEL5, POLR2L, SSU72, COPZ1, HNRNPH1, PRPF4, U2AF1, SF3A2, EIF3D, KAT8, FAU, SUPT6H, HAUS4, HNRNPC, CDT1, NSF, SNRNP70, UBAP1, PPP1R12A, NUF2, IK, RBM14,
PSMB2, H2BC9, RPL27A, MED17, RPL24, CSNK1A1, RPL30, RPS13, POLE2, CLP1, ARCN1, LSM5, EMC7, CHAF1B, SNW1, NARS1, ANKLE2, EEF2, COX19, POLR3A, RPS27A, POLR3F, PSMA4, RPS9, RPL4,
PPIL2, CDC26, POLR2K, POLR2E, NSL1, NUTF2, MIS12, RPL14, H2AC16, RBM25, BCL2L1, CENPN, MED14, ORC1, CACTIN, UBE2H, MTBP, MEPCE, NUDT21, TPX2, PSMD14, NUP93, MED27, PSMB7, U2AF2,
TRAPPC8, RPL7, CCNK, SNAPC4, MZT1, PRC1, IGBP1, DARS1, SDE2, CARS1, RPLP0, UPF2, SNRPB, LSM2, KARS1, DHX9, SLC9B1, RPL38, EIF2B2, LUC7L3, ANAPC1, EEF1A1, HAUS1, DDX47, NCBP1,
CDC42, EIF3C, PRPF8, RNF113A, NUP160, TONSL, PRPF18, NPAT, GINS1, ATP6V0D1, KANSL2, CTDP1, BOLA3, ANAPC4, RGS13, NRF1, EIF2S1, DDX3X, HAUS3, GTF2F2, POLA2, EXOSC9, NPIPA5, PTPN23, IARS1,
WDR82, CDC20, TARS1, SPDL1, TSG101, RPL26, POLD2, YBX1, RBBP6, MAK16, ENY2, ARIH1, GTPBP4, IPO11, RTF2, POLR2H, POTEI, VIRMA, IFNA5, SNRNP200, CENPM, SNRNP35, OGT, BRF2, CFLAR,
HSPA5, RPAP1, FBXO5, TCP1, DYNC1I2, H2BC4, HGS, SNAPC3, EIF2B4, EIF3F, RPS6, ACTL6A, INTS8, ZNF207, NPLOC4, RPS24, SKP1, RSL24D1, MRTO4, ACTR2, RPLP1, RAD17, NDC80, ATP6V1D, TUBGCP4,
MCM3AP, SKP2, FIP1L1, EXOSC3, RPA2, CHMP6, PSMD13, PHAX, INTS1, POLD3, PSMB5, CCT8, SART3, INTS4, HNRNPU, MAP3K7, VPS37A, POLR1F, UBTF, KRTAP5-6, CTCF, GTF2A1, NOP58, RPL27, BTAF1,
ANKMY2, FAM32A, ALG11, SNAPC1, PDCD7, DNTTIP2, GPN3, EIF2S2, EIF4E, PPP1R2, MED7, SF3B1, TBC1D3F, PLGLB2, ZNF830, SRPRA, ALYREF, KRT8, MTREX, SDAD1, SEC14L2, DNM1L, SENP6, DDB1, CENPE,
RPL13A, HAUS8, RPL19, HTATSF1, EIF3I, RPL18, COPS2, POLR1B, ZNHIT2, ANAPC5, TPR, CDC73, TUBA1C, LSM6, TUBGCP3, VARS1, COPG1, BET1, ZBED11, EXOSC8, HSPE1, MCM2, ICE1, PRR13, ANAPC2,
POLE, U2SURP, HCFC1, RBM22, PAM16, SKA1, NAA38, TRA2B, CDC123, GTF2A2, SLC25A40, PNISR, SPOUT1, UBB, MAD2L2, DHX16, INTS3, QARS1, SPANXN4, GNL3, RIOK2, RPAP2, FAM86B1, TUBB, SCFD1,
RHEB, PDAP1, CDK7, DCP2, DDX18, H2AC15, IFNA4, PPP2R1A, NOP56, RBM8A, SBNO1, PSMD7, ATP6V1B2, SMNDC1, POM121C, RFC1, SNAPC2, RPL23A, INTS9, POLR3H, RBMX2, INCENP, XRN1, RPL35, GRPEL1,
RIOK1, CCT5, RPL35A, SMARCB1, GBF1, DSN1, RPS25, UTP15, TOMM40, GPX4, DEFB129, THOC7, PSMC1, TOP1, NPM1, PPP3CB, GARS1, RPSA, DNAJB6, CRKL, ATP5MJ, H2BC11, DYNC1H1, C12orf75, CDK11A,
SELENOK, DBR1, TUBGCP6, EIF2S3, AAMP, PAX8, COPE, NEDD8, POLR1C, UPF1, PSMD2, RARS1, LUC7L2, MAD2L1, FCER1A, SMG7, PRPF6, ZBTB11, MED21, SMC3, HIGD1A, RNPS1, ARPC3, CCDC174, BUD23,
TXNL4A, RTF1, UBE2D3, SLBP, GPN1, AHCTF1, SMC4, DENR, H2AC6, FKBP1A, UGT1A5, NOLC1, SETDB2, CTNNBL1, LARS1, RACGAP1, SIN3A, ELOC, PPIA, IMMT, LCE3D, ACTR10, GTF2E1, TM2D2, SLC19A2,
ISCA2, FARSB, UBA1, NUP98, EIF5, COPS5, AKIRIN2, KLF16, PSMC4, EMC1, UBE2V1, TNPO3, ISY1, BANP, CCT7, CACNG2, FCF1, ZNF705G, TUBA1B, IQCB1, MOB4, SKA2, MAGED4B, USP5, CENPW,
CDCA5, KNL1, ARGLU1, EXOSC7, TIPIN, BORA, PRPF40A, EIF2B3, KIF23, RPS2, DPH3, UFC1, LEMD3, DNAJA1, RANBP2, BMS1, MAP2K4, SSB, ZBTB41, APOE, RSL1D1, PIAS2, SPDYE1, MAST2, DHX37,
HAUS6, PCF11, UBE2L3, HAUS7, AGR3, EIF3M, TARDBP, WDR3, TRAPPC13, SFPQ, THOC3, CNOT7, ZNF431, ZNG1A, CLSPN, NUP214, EXOSC1, VPS25, WDR43, ESS2, ANAPC11, MED10, STXBP3, PPP1R10, SRP19,
MBD3L3, ANP32B, EIF3H, EXOSC2, DAD1, SRCAP, RPL7A, SMG1, EXOSC4, NDUFAF1, FUBP1, PPP1R11, NUBP1, ICE2, ATP2A2, TMED2, DDX39B, H2AC7, NRDE2, GOSR2, RPLP2, ATP6V1A, RPL7L1, CCT2, GABARAP,
H2AC12, TRIM37, SLCO1B7, NDUFB9, TRAPPC11, ADSS2, KRTAP4-11, BYSL, MCM10, KRTAP5-7, RCOR1, DNAJC19, RFC4, SRSF11, BRF1, GOLGA6A, TADA2A, PDZD9, FBXW11, CARM1, MIX23, USP37, SMC1A, H2BC8, ARHGAP11A,
CHERP, MTOR, EIF3E, TDRD10, KRTAP5-10, GLRA2, STRAP, MRPS14, NCKAP5L, EP300, EIF3CL, TIMELESS, SGCD, SNRNP27, KANSL1, RACK1, TAF6, CETN3, TMED10, MED9, PABPN1, SSX2, CSTF3, SART1, HARS1,
WBP11, ANGPTL5, TCOF1, MRPL48, WT1, MMGT1, DDX21, CENPC, ERLN, SYVN1, TGS1, SEC16A, TUBG1, PPP2R2A, SKIC8, PPP2R3C, FAM133B, NIFK, ZNF705D, KRTAP4-2, MORN2, EIF5A, PRKRIP1, GSK3B, SLFN12L,
RNF4, SMCHD1, ARF4, SRSF10, UCHL5, ATP6V1E1, IL2RA, HAUS2, TRMT11, YARS1, UQCRQ, TUBGCP2, MED18, ALG8, TSR2, LGI1, MRPL30, H2AJ, PPP1R7, MAGEA2, CTDNEP1, NUP62, NSA2, GTF2H1, MPHOSPH10,
ZCCHC9, ING3, PDPK1, USP7, WDR70, INO80, SNTA1, ZNF501, USP46, UBR4, TAS2R10, GINM1, PCBD2, POLR1D, KIF4A, POC1B-GALNT4, SS18L2, LPGAT1, BARD1, RAD51, MRPS5, MANF, SRP9, UBE2NL, BPTF,
MRPL18, TRAPPC1, TIMM44, RHOQ, ZDHHC18, TRIM49D1, CENPK, LTO1, MED26, UTP11, MCM7, RNF212B, MAGOH, RBMXL1, ACTG1, NCK1, NCOA6, SNX1, SPANXN3, MED8, THOC5, ELP4, GFPT1, KMT2D, CIMIP1,
INTS7, ZYX, NIP7, MRPS31, PAXBP1, ZNF484, OCIAD1, YAE1, ISCA1, SHC3, THOC1, FCGR1BP, COX20, COQ4, PLA2G10, SSX4, CCNYL1, ANKRA2, EIF1, COMMD3, NDUFB3, PSMC2, MYRF, NOL8, KCTD9,
NAPG, TAF1, DCTN6, CEP290, CDK9, C2orf76, UBE2S, IST1, KIF18A, ARL2, MRPL39, THAP5, DAZL, ARHGAP30, ETFRF1, ATP6V1C1, POLR2I, CCNA2, TUBGCP5, RASGRP2, DMAP1, SCG5, CAPZB, H2AC17, XRN2,
IKBKG, MLST8, ALG5, KMT5B, SCAF1, MRPL45, H2BC13, FNBP4, GGTLC2, ARPP19, DTYMK, TAF2, CD9, LCE1A, EWSR1, HMGN2, FMC1-LUC7L2, IPO7, ATAD1, DHX38, PISD, SMC6, KRTAP5-11, SAP18, KCMF1,
EEF1G, WARS1, POLR3E, UBXN4, PCMTD1, PGGT1B, INTS12, EIF1AY, NFYC, EXOSC5, DEFB121, RPL22, RNF182, ACO2, CCDC9, RPF1, PMPCA, WDR5, SMARCA5, MRE11, C3orf62, TTK, OPA1, NUP35, SURF6,
CRCT1, RBBP5, NDUFB10, LACTB, AK6, FLVCR2, SLC25A25, RRP1, NDC1, KRTAP9-4, BNIP3, LRFN3, CELSR2, AURKA, RBBP4, CLTRN, PARD6B, TNNI2, FAAP20, SAE1, ELF2, USP8, PPP1CA, PALM2AKAP2, KIAA0753

Cells: KLE (Endometrial Cancer Cell Line)
Setup: Timecourse, 14 Days
Phenotype: cell proliferation
